# CRCGN016_MCF10A.TP53.M_24H:N19

Organism: Homo sapiens
Source: Harmonizome dataset Carcinogenome Chemical Perturbation Carcinogenicity Signatures
Set type: small molecule perturbation
Association: gene-small molecule perturbation associations by differential expression of gene following small molecule perturbation
Measurement: gene expression by L1000 assay

fenthion 105.64 um perturbation at 24 h in MCF10A.TP53.M (Carcinogenome)

Increased expression (72):
- GPER1 (G protein-coupled estrogen receptor 1)
- WFS1 (wolframin ER transmembrane glycoprotein)
- SLC25A14 (solute carrier family 25 member 14)
- SUPV3L1 (Suv3 like RNA helicase)
- STK10 (serine/threonine kinase 10)
- ABCF1 (ATP binding cassette subfamily F member 1)
- WIF1 (Wnt inhibitory factor 1)
- PTPRK (protein tyrosine phosphatase receptor type K)
- NFKBIE (NFKB inhibitor epsilon)
- CCDC85B (coiled-coil domain containing 85B)
- CCNA1 (cyclin A1)
- FCN1 (ficolin 1)
- NUCB2 (nucleobindin 2)
- LOC122526780 (uncharacterized LOC122526780)
- PAGE4 (PAGE family member 4)
- PLSCR1 (phospholipid scramblase 1)
- CSH2 (chorionic somatomammotropin hormone 2)
- TSPYL5 (TSPY like 5)
- PLEKHJ1 (pleckstrin homology domain containing J1)
- FUBP3 (far upstream element binding protein 3)
- GAR1 (GAR1 ribonucleoprotein)
- WRN (WRN RecQ like helicase)
- CFAP69 (cilia and flagella associated protein 69)
- PPIB (peptidylprolyl isomerase B)
- ARMCX1 (armadillo repeat containing X-linked 1)
- ACBD3 (acyl-CoA binding domain containing 3)
- DKK4 (dickkopf Wnt signaling pathway inhibitor 4)
- PPWD1 (peptidylprolyl isomerase domain and WD repeat containing 1)
- NUP153 (nucleoporin 153)
- MEF2C (myocyte enhancer factor 2C)
- CHN1 (chimerin 1)
- FMR1 (fragile X messenger ribonucleoprotein 1)
- SLC5A6 (solute carrier family 5 member 6)
- ZCWPW1 (zinc finger CW-type and PWWP domain containing 1)
- CYP2E1 (cytochrome P450 family 2 subfamily E member 1)
- PTPRN (protein tyrosine phosphatase receptor type N)
- XIAP (X-linked inhibitor of apoptosis)
- SLC6A12 (solute carrier family 6 member 12)
- RFPL2 (ret finger protein like 2)
- RPS6KC1 (ribosomal protein S6 kinase C1)
- MXRA8 (matrix remodeling associated 8)
- SATB1 (SATB homeobox 1)
- HBB (hemoglobin subunit beta)
- SLC8A2 (solute carrier family 8 member A2)
- KRT23 (keratin 23)
- CRABP1 (cellular retinoic acid binding protein 1)
- MMP9 (matrix metallopeptidase 9)
- LDOC1 (LDOC1 regulator of NFKB signaling)
- IRGQ (immunity related GTPase Q)
- NES (nestin)
- TAF11 (TATA-box binding protein associated factor 11)
- GUCY1B1 (guanylate cyclase 1 soluble subunit beta 1)
- ZNF85 (zinc finger protein 85)
- LNX1 (ligand of numb-protein X 1)
- SMAD1 (SMAD family member 1)
- CADM1 (cell adhesion molecule 1)
- NDST3 (N-deacetylase and N-sulfotransferase 3)
- DEFA3 (defensin alpha 3)
- EOLA1 (endothelium and lymphocyte associated ASCH domain 1)
- DHX16 (DEAH-box helicase 16)
- PRAMEF12 (PRAME family member 12)
- EFHD1 (EF-hand domain family member D1)
- SEMA4C (semaphorin 4C)
- FSHB (follicle stimulating hormone subunit beta)
- FKBPL (FKBP prolyl isomerase like)
- COL11A1 (collagen type XI alpha 1 chain)
- BEX4 (brain expressed X-linked 4)
- MMP8 (matrix metallopeptidase 8)
- CSHL1 (chorionic somatomammotropin hormone like 1)
- RNF115 (ring finger protein 115)
- SPRY4 (sprouty RTK signaling antagonist 4)
- HOXA10-HOXA9 (HOXA10-HOXA9 readthrough)

Decreased expression (60):
- VAT1 (vesicle amine transport 1)
- CIAPIN1 (cytokine induced apoptosis inhibitor 1)
- ITGAE (integrin subunit alpha E)
- AKR7A2 (aldo-keto reductase family 7 member A2)
- ANXA2 (annexin A2)
- ANKRD10 (ankyrin repeat domain 10)
- GRWD1 (glutamate rich WD repeat containing 1)
- TUBA4A (tubulin alpha 4a)
- UQCR10 (ubiquinol-cytochrome c reductase, complex III subunit X)
- HSPB1 (heat shock protein family B (small) member 1)
- OXA1L (OXA1L mitochondrial inner membrane insertase)
- P2RX5 (purinergic receptor P2X 5)
- DDIT4 (DNA damage inducible transcript 4)
- AKR7A3 (aldo-keto reductase family 7 member A3)
- PLK1 (polo like kinase 1)
- TAX1BP3 (Tax1 binding protein 3)
- SNRPN (small nuclear ribonucleoprotein polypeptide N)
- ETFB (electron transfer flavoprotein subunit beta)
- CYCS (cytochrome c, somatic)
- RPS6KB2 (ribosomal protein S6 kinase B2)
- COTL1 (coactosin like F-actin binding protein 1)
- ACOT9 (acyl-CoA thioesterase 9)
- GPR171 (G protein-coupled receptor 171)
- VPS4A (vacuolar protein sorting 4 homolog A)
- HSD17B10 (hydroxysteroid 17-beta dehydrogenase 10)
- ADI1 (acireductone dioxygenase 1)
- SMARCD2 (SWI/SNF related BAF chromatin remodeling complex subunit D2)
- NFKBIA (NFKB inhibitor alpha)
- PCCB (propionyl-CoA carboxylase subunit beta)
- MRPS16 (mitochondrial ribosomal protein S16)
- CCDC51 (coiled-coil domain containing 51)
- NAXD (NAD(P)HX dehydratase)
- CIAO2B (cytosolic iron-sulfur assembly component 2B)
- MPST (mercaptopyruvate sulfurtransferase)
- STUB1 (STIP1 homology and U-box containing protein 1)
- CDIPT (CDP-diacylglycerol--inositol 3-phosphatidyltransferase)
- HOXC6 (homeobox C6)
- PIR (pirin)
- UQCRC1 (ubiquinol-cytochrome c reductase core protein 1)
- MAPK3 (mitogen-activated protein kinase 3)
- CARS2 (cysteinyl-tRNA synthetase 2, mitochondrial)
- TRPC4AP (transient receptor potential cation channel subfamily C member 4 associated protein)
- MVP (major vault protein)
- ATP6V0B (ATPase H+ transporting V0 subunit b)
- MUC13 (mucin 13, cell surface associated)
- PITPNM1 (phosphatidylinositol transfer protein membrane associated 1)
- PRKCD (protein kinase C delta)
- TWF2 (twinfilin actin binding protein 2)
- PLOD3 (procollagen-lysine,2-oxoglutarate 5-dioxygenase 3)
- RAB5IF (RAB5 interacting factor)
- KRT14 (keratin 14)
- MISP (mitotic spindle positioning)
- DNAJB1 (DnaJ heat shock protein family (Hsp40) member B1)
- MS4A6A (membrane spanning 4-domains A6A)
- POLD4 (DNA polymerase delta 4, accessory subunit)
- LAMTOR2 (late endosomal/lysosomal adaptor, MAPK and MTOR activator 2)
- SH3D19 (SH3 domain containing 19)
- PROCR (protein C receptor)
- DCUN1D1 (defective in cullin neddylation 1 domain containing 1)
- SLC22A5 (solute carrier family 22 member 5)
